Organism: Homo sapiens
Source: KnockTF
Method: differential expression after knockdown or knockout of a transcription factor or cofactor; direction is not given

Most changed genes, in the source's order (500):
PIGR, DNAI7, CXCR2, PPIL6, TMEM278, SPMIP6, SPOCK1, FAM66C, HCK, TMPRSS4, NTN5, DNAJC5G, CSF1R, PBX1, EDIL3, MEG3, NPFF, CYP4X1, NOX3, HECW2, RRH, DCHS2, FSD2, GABRR2, MDFIC,
GPR61, DLGAP3, MMP25, PELI2, MMP10, CTRB2, HLA-G, MYOM2, ST18, ANO4, KNDC1, DIO2, MGC27382, SLC16A12, GALR2, DMC1, APOC4, CXCL3, C6orf141, PLCB4, KCNJ8, SOX15, HOXD4, SLIT3, MAGEA9B,
PRKG2, CPA5, SYN1, GABRG2, UST, C10orf95, PODNL1, WNT9B, SIGLEC11, CYP4A22, RANBP17, CAPNS2, ADAT3, CCDC85B, PDE6C, IFI16, DPEP2, LHFPL5, PSG3, MAPK10, EPB41L4A, SLC7A8, METRNL, FMO1, TNFRSF9,
ATRNL1, MLPH, OIT3, CNTN4, ADCY5, VWA3A, PCDHAC1, ITGBL1, DRD4, CAV1, RASGRP3, ADAMTSL3, WNT6, BCL11A, KCNQ5, ZNF837, PRR7, DNAI4, SLC34A3, RTN4R, ESRP1, FAM149A, BCHE, ADAM23, ALOX15,
SLC45A1, LDB2, CTAGE10P, NPB, SERPINB2, KRTAP1-5, MAGEA2, SCARNA16, NKX2-5, FGF21, SLC4A9, VGLL3, HLA-DOA, CACNA1F, CHRNA6, PTPRO, GPR20, KRTAP5-2, PCSK1N, SOX18, MAGEA2B, TMEM121, H2AC17, TMEM82, NRXN3,
LRP2, IRAK3, KRT31, ODF2L, RASL11B, HSPA12B, MYCN, PCDH10, ABI3BP, FGF18, FBLN2, FSTL5, NTSR2, KSR2, FLJ13224, IGSF5, OR7D2, CCL27, PCDHGA12, PCDHGA10, SNORA22, CLUL1, LCE2C, WDR88, LOC100507334,
DHRS9, HTR3B, MYLK2, TULP2, LINC01600, STOX2, TMEM158, LEKR1, CDC42EP3, PDCD1, ADCY4, GARIN5B, MZT2B, MAFA, IGFALS, SPINK5, PKIA, SELPLG, PLCB2, IER5L, LIME1, MPO, CACNA2D2, CNTN1, CAMK2A,
CPNE6, SIPA1L2, RAB33A, EGR4, PRICKLE1, HDC, PTPN7, DENND2A, TMC2, CLSTN2, PKD1L1, NSD1, SERPINA12, VAT1L, OR5B12, PRSS30P, SPSB4, SCUBE2, DOK7, P4HTM, CHRM4, XKRX, EPHB3, ACP7, SLC2A7,
POTEB, PCDHGC4, RMST, KISS1R, NME5, CHST5, TREM2, BLK, RAET1K, NME3, TP53AIP1, VWA5B2, SEPTIN5, C16orf46, CXXC4, ADRA1D, B3GNT5, ZNF467, LOC388242, OVOL2, FAM27C, TSPO, RASL12, PROM2, TIMP4,
DGKI, ALAS2, HK3, COL6A3, LMO1, CATSPER1, C6orf58, CARD11, FAM138C, CDHR4, ZNF534, ACTN2, KCNE4, SAMD12, JAG2, LAMA2, HBA1, PYROXD2, FHL1, AQP9, ZFHX4, COL12A1, CFP, CSN2, PSG1,
ENAM, LRRK1, CFD, KIF1A, SMARCD3, H2AC19, ACR, HBQ1, RANBP3L, H2AC20, BEAN1, SBK2, WFIKKN1, TTC22, SELE, DLEC1, ANOS1, PRDM1, CRMP1, EFS, EPHX3, ATP1A3, VSX2, TNFRSF8, TEX14,
SACK1C, LRFN1, PLVAP, COL5A1, GPR55, MSTN, WDR93, IGSF3, SCD5, N4BP3, RASGEF1C, FSIP1, SH2D6, MMP21, LYPD5, MAMDC2, EML5, ZC3H11D, GSDMA, MN1, CDK5R2, ECEL1, PCSK1, TRIM72, C14orf39,
RNF182, LRIT3, ASCL2, MUC6, COL4A1, ANKRD34B, BNIP5, NRAP, SFMBT2, PCDHA2, S1PR3, LOC401127, PRRT4, LGALS17A, PNMA2, PCDHA12, PMEPA1, H2AC16, NEU4, ZNHIT2, TRPM8, NCF2, SPINK4, FCRLA, TTTY10,
ZNF628, ACTG2, RASL10A, BIK, C9orf163, SYS1-DBNDD2, SYT8, ERC2, SYCP2L, DBIL5P, ARHGAP4, KCNQ1, RHOV, PITX3, CLCNKA, SELL, SCAND1, CLEC4M, DPYSL3, TRPM2, PRSS12, B4GALNT2, UBQLNL, SOX2, CDKL4,
TJP3, CDH15, NDUFS7, PPDPF, TEKT5, OSBPL5, NID2, SULT2B1, GZMB, RASAL1, CNGA4, FGF7, REN, MKX, LYZL2, SLC38A8, PRB3, TAS2R50, OR2F2, HLA-DPA1, HLA-DMB, CLDN23, GUSBP3, HES4, PPP1R1A,
STAB1, RAPGEF3, SLC17A8, SPACDR, KRTAP5-8, VGF, SOX8, TSSK6, TRIM9, H3C2, ADAM28, ZDHHC15, GDF1, PDZD2, CST5, ZACN, CYP2B6, LBH, EGOT, DDX11L9, MMP12, CIMAP1D, JSRP1, LRRC24, IGSF9B,
ABCA12, CILP2, CBY2, ECT2L, LOC93432, TMEM160, ALDH16A1, PWWP2B, CPLX1, CARD16, FRMD1, FAAP20, PYGM, NXF3, H3C12, BCL2L14, ABCA8, ZDHHC19, ZCCHC18, SLC22A16, PLSCR5, PTENP1, CLEC2L, CASKIN1, GUCY2C,
AQP4, GCNT1, NRN1, H2AX, JUNB, GYG2P1, PPP1R16A, TAS2R10, VASN, PI3, CATSPER3, RPPH1, EYS, CPA4, MZT2A, MCOLN3, LIMCH1, RASGRP2, ABCC9, PCDHGA2, RPH3A, RGS17, PTGS1, SLC1A1, MYH1,
GALNT12, TNN, ENOX1, KCNJ2, GDAP1L1, BTN1A1, RUNX2, CD93, MYH11, LRRIQ1, MRO, EDAR, KIAA0319, ADAM21, SSBP2, KLHL3, SYTL5, SLC16A2, HTR2C, CRB2, PLCH2, ANK3, BEND6, GUCY1A2, KLHL10,
MATN1, GRIK2, CDC42EP5, CCDC110, NPR1, EMB, NPTX1, MAP6, ANKRD20A4P, MRGPRF, CTSF, DSG4, SH2D4B, ALOXE3, ABCA13, SSC5D, GALNT9, SH2D1A, AQP12B, ADAMTSL5, H1-6, PLEKHG7, DMBT1, MMP1, DACT3

Perturbed factor: SEPT11 (DataSet_04_068)
